Gene set: GSE180951 1 V 5 BLEOMYCIN MOUSE
Species: Mus musculus
Database: Enrichr library RummaGEO DrugPerturbations 2025
Study: GSE180951
Set type: genes differentially expressed after treatment with a drug or compound
Resource: https://rummageo.com/

Up-regulated or higher (13):
- Nhlh2 (nescient helix loop helix 2)
- Socs3 (suppressor of cytokine signaling 3)
- Tdrd12 (tudor domain containing 12)
- Xrcc6 (X-ray repair cross complementing 6)
- Agtr1a (angiotensin II receptor, type 1a)
- Nutm1 (NUT midline carcinoma, family member 1)
- Asic5 (acid-sensing ion channel family member 5)
- Bcl3 (B cell leukemia/lymphoma 3)
- Nol9 (nucleolar protein 9)
- Gramd4 (GRAM domain containing 4)
- Taf1a (TATA-box binding protein associated factor, RNA polymerase I, A)
- Ptpn1 (protein tyrosine phosphatase, non-receptor type 1)
- Ceacam16 (CEA cell adhesion molecule 16)

Down-regulated or lower (11):
- Drc5 (dynein regulatory complex subunit 5)
- Lbp (lipopolysaccharide binding protein)
- Gng11 (guanine nucleotide binding protein (G protein), gamma 11)
- Lpin2 (lipin 2)
- Robo2 (roundabout guidance receptor 2)
- Rps6ka5 (ribosomal protein S6 kinase A5)
- Ryr2 (ryanodine receptor 2, cardiac)
- Tcf7l2 (transcription factor 7 like 2, T cell specific, HMG box)
- Tex29 (testis expressed 29)
- Traf3ip2 (TRAF3 interacting protein 2)
- Xkrx (XK related, X-linked)
